Organism: Homo sapiens
Source: Enrichr library LINCS L1000 Chem Pert
Set type: genes differentially expressed after treatment with a drug or compound
Resource: https://clue.io/

Up-regulated or higher (205):
EPOR C1orf35 ATP6V0A2 WIPI1 MPIG6B CMPK1 CD164 FBXL14 DNTTIP2 AIRIM ANKRA2 ARID1A PMPCA GADD45A DNASE1L3 NR2F6 HMOX2 C2orf72 DMTN WASHC3 GOLGA1 BIRC2 GNAI2 APBA1 CDS2
IGFBP1 ELK1 CSNK1G2 VWA7 DNAH3 RARB RAB3GAP2 EIF2D ARHGAP28 EMG1 HOMER3 H2AX P4HTM CA12 CS CCNJL CCNA2 OLFML2B TEDC2 CD44 CDKN2A FKBP3 ITGB3 CCNC HFE
CCNA1 REX1BD ATF7IP BBIP1 CCDC144A ATP7A KIR3DL1 GNAI3 EDNRA VCAM1 TAF9B APOE PSMA7 POGLUT2 FGF8 CA5BP1 BCL6 C6orf62 ATF4 MAP3K4 ST3GAL6 NCR3 AMACR COPS7B AKR1C2
RETREG2 REEP4 AURKA MYNN CPNE3 CYP2A7 CTNNA1 HAB1 CHRDL1 GNB5 CLASP2 ZNF586 BNIP3 PTGES C3orf36 FKBP6 CALCRL ACAT2 DST GRN F7 DGCR8 ATG13 STX1A FAH
PAGR1 AP3S2 GNAQ PRCP LHFPL6 MIA2 EIF4B RAB31 CTBP1 CAMK2B CCR3 CLEC16A FSHB NAXD DNMT3L ZNF512B ALAS1 CD163 CACNA1D CREG1 IL13RA1 NUDCD3 CNPPD1 NOTCH1 CAPN9
NPY NSG2 PLPBP IL22RA1 PLS1 CRH ARL6IP4 ERBB3 ARF3 CLU CYP2E1 ALOXE3 NPEPL1 CNOT3 ITGA4 MAP2K2 CD80 DTX2 ATAD2 FAM53C GAR1 AHCYL2 COL6A3 BHMT2 DAG1
COPZ2 DHRS12 TGFB2 COL1A1 ARIH1 MSX1 BAX ELP4 ANXA11 IFI44L FBN1 NOP14-AS1 KDM6A RADX CRISP1 APBB2 FOSL2 HIGD1B ENSA TCP11L1 ANGEL2 IGHM DZIP1 CD4 COL18A1
FRS2 NR0B1 MCOLN1 NPTN CEP68 AQP4 GTF2H3 PRPF18 GHR EXPH5 CFH C9ORF38 CHRD MTMR7 COPS8 PRKCQ CCKBR FBXO24 NRXN2 PNLIPRP2 F10 PLXND1 XK DDX42 C11orf71
ITIH3 ACOX3 CNOT8 AAK1 FBXO9

Down-regulated or lower (141):
MYO1F, FAM120A, KIF20A, CTNS, AP1M2, BHLHE40, MPP3, LOC100170939, ERAP1, ENO3, SMNDC1, ACSBG1, CBS, PRR15L, FBXO11, NPR2, CCDC81, NOC2L, TSKU, KCTD5, CAPZA2, AMACR, CLN3, FAM32A, ARL2BP,
BIN1, AASDHPPT, ALX3, C11ORF48, CRB1, NUSAP1, B3GALT1, USP14, METRN, FDFT1, GNPDA1, CDHR1, DNASE1L1, ALDOB, APOB, EP300, GRIN1, STAT5B, ASMT, TMA16, HAX1, ACTR2, ASGR1, JMJD6, GMPR2,
GABRR2, NIPSNAP1, CD81, BNC2, CEP97, GAPDH, FERMT2, CACNA1G, BMP6, GAS2, ANKRD12, PLEKHH3, GNAT3, FAM149B1, ERGIC3, LINC01565, CDX1, CASP3, SNHG20, RPAP1, PRKAR1B, CCL5, BMP4, ARPC5, METTL4,
DNAI2, AGER, DTNA, ARID5B, CDKN1C, CLN8, SH3BP5, DNAJC4, DNAJC6, AURKA, ADAM12, IGF2R, EPHA4, CLDN7, ARHGAP32, ERLIN1, TMCO1, TP53BP1, CGGBP1, CACNA1I, PCM1, CNOT7, CASKIN2, ATP6V1C1, BAHCC1,
PUS7L, HFE, KCND3, APOL1, TLE6, APBB2, H3C8, CDK5RAP3, CEP43, TMEM258, IARS2, MISP, DMAC2L, ASXL2, TSPAN4, CROCCP3, ADM, XBP1, NMT1, ELF5, ARIH2, RFX5, AIMP2, TMPRSS3, HLA-DMA,
BBS4, DAXX, BBIP1, EHMT1, CCDC88A, TUBB6, ARHGEF17, DDX3X, ARHGAP25, RAC2, H2AC8, CRYBB1, EIF1AX, FHL2, ACTR5, P3H2

Gene list: CPC009 A549 6H-trichostatin a-10.0
